BRD-K04853698_LDN-193189_BT20_24_h_1.11_um
Homo sapiens, Harmonizome dataset LINCS L1000 CMAP Signatures of Differentially Expressed Genes for Small Molecules

Set type: small molecule perturbation
Association: gene-small molecule associations by differential expression of gene following small molecule perturbation
Measurement: gene expression by L1000 assay

Increased expression (40):
- PRUNE2 (prune homolog 2 with BCH domain)
- CREG1 (cellular repressor of E1A stimulated genes 1)
- H1-2 (H1.2 linker histone, cluster member)
- HSPA6 (heat shock protein family A (Hsp70) member 6)
- 1060P11.3
- SQSTM1 (sequestosome 1)
- CHORDC1 (cysteine and histidine rich domain containing 1)
- SRGN (serglycin)
- CPE (carboxypeptidase E)
- PIR (pirin)
- SHROOM2 (shroom family member 2)
- EML3 (EMAP like 3)
- MKNK1 (MAPK interacting serine/threonine kinase 1)
- SLC15A2 (solute carrier family 15 member 2)
- FUCA1 (alpha-L-fucosidase 1)
- ECD (ecdysoneless cell cycle regulator)
- JMJD6 (jumonji domain containing 6, arginine demethylase and lysine hydroxylase)
- PMP22 (peripheral myelin protein 22)
- GCLM (glutamate-cysteine ligase modifier subunit)
- CELF2 (CUGBP Elav-like family member 2)
- BAG3 (BAG cochaperone 3)
- EPM2AIP1 (EPM2A interacting protein 1)
- HSPA1A (heat shock protein family A (Hsp70) member 1A)
- ABHD4 (abhydrolase domain containing 4, N-acyl phospholipase B)
- BHMT2 (betaine--homocysteine S-methyltransferase 2)
- AKR1C1 (aldo-keto reductase family 1 member C1)
- GLUL (glutamate-ammonia ligase)
- CST1 (cystatin SN)
- SERPINF1 (serpin family F member 1)
- CLDN10 (claudin 10)
- CEP76 (centrosomal protein 76)
- VAMP1 (vesicle associated membrane protein 1)
- CBR3 (carbonyl reductase 3)
- PLA2G2A (phospholipase A2 group IIA)
- GDF15 (growth differentiation factor 15)
- WT1 (WT1 transcription factor)
- RNMT (RNA guanine-7 methyltransferase)
- SYT1 (synaptotagmin 1)
- CYP4B1 (cytochrome P450 family 4 subfamily B member 1)
- C1orf115 (chromosome 1 open reading frame 115)

Decreased expression (57):
- CD24 (CD24 molecule)
- THBS1 (thrombospondin 1)
- IER3 (immediate early response 3)
- FZD6 (frizzled class receptor 6)
- IFI6 (interferon alpha inducible protein 6)
- EGFR (epidermal growth factor receptor)
- VCAN (versican)
- PDGFC (platelet derived growth factor C)
- CPM (carboxypeptidase M)
- FABP4 (fatty acid binding protein 4)
- NRIP1 (nuclear receptor interacting protein 1)
- SFRP1 (secreted frizzled related protein 1)
- TUBB6 (tubulin beta 6 class V)
- SERPINE2 (serpin family E member 2)
- TIMP3 (TIMP metallopeptidase inhibitor 3)
- GNAS (GNAS complex locus)
- TUBB2A (tubulin beta 2A class IIa)
- ADD3 (adducin 3)
- ALDH1A2 (aldehyde dehydrogenase 1 family member A2)
- ALOX5 (arachidonate 5-lipoxygenase)
- JUNB (JunB proto-oncogene, AP-1 transcription factor subunit)
- TPM1 (tropomyosin 1)
- UCP2 (uncoupling protein 2)
- KRT17 (keratin 17)
- MMP11 (matrix metallopeptidase 11)
- DKK3 (dickkopf Wnt signaling pathway inhibitor 3)
- ANXA3 (annexin A3)
- ATM (ATM serine/threonine kinase)
- TFPI2 (tissue factor pathway inhibitor 2)
- ITGA6 (integrin subunit alpha 6)
- AMFR (autocrine motility factor receptor)
- CXCL14 (C-X-C motif chemokine ligand 14)
- TUSC3 (tumor suppressor candidate 3)
- MARCKS (myristoylated alanine rich protein kinase C substrate)
- MRPS16 (mitochondrial ribosomal protein S16)
- PLBD1 (phospholipase B domain containing 1)
- TAGLN (transgelin)
- COL5A1 (collagen type V alpha 1 chain)
- PRDX2 (peroxiredoxin 2)
- CDH2 (cadherin 2)
- NT5E (5'-nucleotidase ecto)
- ID1 (inhibitor of DNA binding 1)
- PRMT1 (protein arginine methyltransferase 1)
- LYPLA1 (lysophospholipase 1)
- PLSCR3 (phospholipid scramblase 3)
- LOX (lysyl oxidase)
- ECM1 (extracellular matrix protein 1)
- CKAP4 (cytoskeleton associated protein 4)
- FBN2 (fibrillin 2)
- ASPN (asporin)
- LUM (lumican)
- ATF5 (activating transcription factor 5)
- NPIPB3 (nuclear pore complex interacting protein family member B3)
- TACSTD2 (tumor associated calcium signal transducer 2)
- MAP4K4 (mitogen-activated protein kinase kinase kinase kinase 4)
- G0S2 (G0/G1 switch 2)
- CLIC3 (CLIC family member 3)
